Cell-essential genes in Panc 02.03
Homo sapiens, BioGRID ORCS

Genes with a Scaled Bayesian Factor (BF) greater than 0 were identified as fitness genes (hits) for this cell line in this CRISPR screen. The modified BAGEL analysis computed gene-level BFs by the sgRNAs by averaging them instead of summing them. A 5% FDR threshold was used.

Cells: Panc 02.03 (Cancer Cell Line)
Setup: Timecourse, 14 Days
Phenotype: cell proliferation
Library: Human CRISPR Library v.1.1 (CRISPRn, knockout, Cas9)
Format: Pool, negative selection
Genes scored: 17995
Analysis: BAGEL
Hit criterion: Score.1 (Bayes Factor) > 0.0
Study: Behan FM (2019), PMID 30971826

Hits (1394):
SNRPE, LCE1E, CCT4, RPL5, KIF23, RPL21, KIF18A, RPL15, PSMC2, H2BC9, SNRPF, RAN, RPS18, ATP2A2, POLR2B, POLR2F, PFDN6, POLR2G, DHDDS, PRPF19, PSMA2, MED6, CSE1L, SRSF3, VPS25,
SNRPG, SF3B5, RGPD6, RBM39, PRPF38A, FAM86B1, CCT6A, RPS14, EIF4A3, PSMA3, PSMA6, POLR3A, MAT2A, HNRNPK, PLK1, RPS28, BCL2L2-PABPN1, PUF60, SNRPD1, EIF1AX, VCP, ATP6V1A, RPL12, PSMD12, RPL32,
CDC7, PSMB6, PSMC3, ECD, RPA3, PSMA5, SEC61A1, RBM17, POLR2A, SACM1L, SNRPB2, RPL37A, PSMB4, USP39, SNU13, SRP54, RPL13, THOC2, SART3, RPL30, ERH, PRPF31, CDC27, PSMA7, H2BC3,
NCBP1, KIF11, CKAP5, UBL5, NRDE2, POLR2K, RPL7, PRAMEF6, HAUS1, TUBGCP4, PSMD6, RPL6, RPS11, GTF2E2, COPB1, NAA38, HMGCS1, CDC16, POLR2L, ATP6V0C, MCM3AP, RPS19, SPC24, DAD1, RPL11,
MED11, SS18L2, MED20, RRM1, SNRNP200, GMPPB, CDK1, RBX1, HSPE1, ARIH1, TOP2A, UBE2I, NEDD1, UBR4, U2AF2, RPS29, POLR1F, RPL19, POLD1, XAB2, XRCC6, SF3B3, GTPBP4, PSMB2, PHB1,
LSM7, PSMB3, ZBTB35, DYNLRB1, RPS15A, RPS23, ICE1, LSM2, SF3B4, SNRPA1, TICRR, KIN, SNRPD3, ACTR10, SBNO1, DTL, GSPT1, KANSL3, RPS7, PKMYT1, CDT1, RPS12, RPS25, H2BC7, PSMC4,
RPL23, PABPN1, DENR, NEDD8, ABCE1, RPL31, RBM14, UBE2M, PPP2CA, BIRC5, TUBGCP3, ATP6V1B2, HNRNPL, ISY1-RAB43, TTC1, DBF4, ANAPC10, SF3B6, INTS11, SKAP2, RPL7L1, PGAM4, SMU1, NUTF2, CLP1,
TCP1, PSMC1, SRSF2, RPA1, H2BC21, PFDN2, EEF2, ZNF705D, PHB2, SNW1, KRAS, IARS1, PPWD1, CCNK, SARS1, CARS1, HINFP, ALG1L1P, SF3A3, RPL34, RPS3, PPIAL4G, TUBB4B, RPL10A, NPIPA5,
H2BC18, ARL2, SPC25, CDC23, NIFK, RPL18A, PSMB5, RACGAP1, LARS1, IGBP1, CHEK1, RPS20, SNAPC4, EIF3B, IPO13, CTDP1, MED4, NAA50, FBXO5, QARS1, NXT1, WDR46, RPS8, NUS1, PRPF8,
YJU2, AARS1, VPS28, BRIX1, POLR2C, PPP1R8, CENPM, LSM4, STX4, NUP88, SF1, RPS16, SNAPC3, SMG6, PMF1, RPL36, RPLP1, CCT3, SMC5, TSG101, ELOC, ACTR2, NCBP2, MED14, AKIRIN2,
EIF3D, VDAC1, SRP19, PCNA, YRDC, PRC1, TUBG1, RUVBL2, POLR2H, PMF1-BGLAP, NSMCE2, CDK7, RPLP2, HAUS6, IK, TANGO6, KAT8, PHAX, THOC5, CENATAC, SOD1, NUP155, CHMP2A, TPR, SDE2,
CCT8, CNOT3, EIF2B2, RPL8, BUB3, BCL2L1, CIAO3, POLR3B, HEATR1, DHX15, PRMT5, RAC1, CDC20, RPS5, CSTF3, RBMX, PSMD3, SMC1A, USPL1, CDC5L, DHX37, TUT1, PTPN11, ALG1, TRAPPC8,
YARS1, ERCC3, COPB2, INTS9, HAUS5, SAMM50, HAUS4, HCFC1, PPIL4, EAPP, SRSF7, H2BC4, WDR70, VARS1, DBR1, MAGOH, MED26, TARS1, NUF2, NUP58, UBTF, NARS1, SMNDC1, CRNKL1, ANAPC1,
MIS12, BUD31, BYSL, CRKL, SEH1L, FBXO42, NUP50, TBL1XR1, SUPT16H, MPHOSPH10, PCBP1, RNPS1, CENPN, HAUS7, JUNB, RPS2, ALG11, EIF2S3, ATP6V0D1, CPSF3, PRELID3B, RAD51, KCMF1, TXNL4A, FAU,
H3C14, H2AC14, EPRS1, PSMC6, DDOST, PSMD1, TUBGCP6, SF3A1, DDX10, BRF2, EFTUD2, PSMD4, DYNC1I2, THOC7, POMP, AURKB, COPS5, EIF3E, THOC3, DTYMK, RNF4, ANKLE2, DDB1, CCT2, MARS1,
TNPO3, ELL, PSMD13, ESPL1, RPL18, RPS9, SYMPK, MED28, GTF2B, RAB10, PSMB7, HSPA9, GTF2A2, LRR1, NUP133, NUP62, NAPA, FECH, DYNC1H1, RPL24, ALG2, MED31, NUDT21, SNAPC1, PPP1CA,
PAFAH1B1, CENPA, WDR33, CHERP, PRP4K, CENPC, NSF, HARS1, GINS1, TIMM23, PSMD2, POLR2D, PRPF3, PCBP2, WEE1, PRPF38B, PPP2R1A, SNRNP27, WDR77, GGPS1, LDHA, HSPD1, TSR2, DDX41, HAUS3,
COPA, SKP1, ALDOA, TUBGCP2, EIF3F, RASA4, PNN, CDC73, PCID2, EIF3I, PABPC1, RNF20, SF3B2, CCT7, TACC3, RPL27A, CDK11A, NPLOC4, PLRG1, NOP58, RPL7A, TRAPPC2, PTBP1, MED9, COPS2,
CDK9, RPSA, RPL14, EXOSC6, MT1E, UXT, URI1, CDC123, RTF2, NUP153, ATP6V1H, RRM2, RPS4X, NAA15, U2AF1, EIF1, CENPT, PRIM1, POLD2, RHOQ, ISCU, DONSON, RPS24, POLR2E, GTF2E1,
TRAPPC11, SNRPD2, DHX8, SRSF1, RPAP1, PPP1R10, PSMC5, RPL23A, RRN3, CENPK, SNRPB, WDR43, TTC27, SF3A2, ISY1, RBM22, NUP93, HJURP, H2BC11, POLR2I, GNL3, ROMO1, ARCN1, CUL3, PSMB1,
NPAT, USP18, MCM7, SLC25A38, POLA2, STX18, MED30, CCNA2, RFC5, GMNN, NUP160, RPL4, CENPW, HMGCR, MCRS1, MYC, CDCA5, RPL3, SMC4, MCM2, DHX9, CMTR1, SMC6, SPDL1, SRBD1,
SUGP1, PSMG3, RPS21, PGD, CNOT7, UFD1, IFNL2, SGO1, PSMD14, IFITM3, CCT5, NUP214, OGT, RCL1, SBDS, SNRNP70, TRAPPC3, PSMG4, RPS15, COPZ1, RPA2, AHCTF1, SUPT5H, CRCT1, POLR1H,
PPP4C, CPSF6, KARS1, RAMAC, RBBP6, GPN1, CHMP6, AQR, SAP18, CLTC, FOSL1, ZNHIT2, SEC13, PSMA4, MED22, CCND1, SPCS3, UTP11, RABGGTA, TRAPPC1, RPS10, TSR1, CLNS1A, RACK1, CRCP,
GPN2, ZNF141, TOP1, PRAMEF5, UBB, MTBP, DHX16, SSU72, FARSA, DDX3X, SDAD1, TRMT112, DDX47, SCD, RPS6, PDCD11, LSM5, DHFR2, POLR1C, LCE2A, SSRP1, INTS4, NSL1, ANLN, SFPQ,
CCNB1, POLR3K, H2AC17, EIF6, RPL27, RPP14, RBM25, ZMAT2, CPSF4, TFIP11, ANAPC5, ATP6V1D, SNRNP25, DDX54, MED17, PIGC, PRELID1, SMG5, EIF2S2, ANAPC2, RSL1D1, TRNT1, METTL16, TPRKB, KRTAP5-6,
ERCC6-PGBD3, NCAPH2, RABGGTB, TCERG1, PWP2, SNAPC2, YKT6, UBA52, UTP20, GPKOW, NT5C3A, ERVW-1, ID1, RBM10, DDX59, RNGTT, DDX18, NSMCE4A, TUBA1C, ARGLU1, CPSF2, SCFD1, EFR3A, PSMA1, TMEM230,
CDC45, TIMELESS, PRPF40A, CFLAR, SETD1A, SRRM1, NOL10, SAP30BP, THOC1, ORC6, KDELR2, NAPG, TVP23C, WTAP, PDRG1, NSA2, CTNNBL1, NRBP1, BCAS2, DEFB125, RPL13A, PSMD7, RIC1, INTS7, POLR1B,
U2SURP, POLD3, RPP38, MZT1, RPL36A, THAP5, RB1CC1, UBA1, WARS1, VCY, MT1H, TARDBP, KLF5, POLR3C, NHP2, DEXI, RUVBL1, CFAP298, ATP6V1G1, MCM5, FCF1, RAE1, SLU7, POLR3F, ZNG1A,
IPO11, OCIAD1, NOL7, PPAN, PPIL2, COX7B, UBE2C, UPF1, SON, PPAT, SEC61G, NCAPG2, WBP1, TIMM13, PHF5A, DDX46, FBL, KRTAP9-4, ARHGEF7, XRCC5, KANSL2, NOL6, DUT, STXBP3, HNRNPC,
ST3GAL1, ARPC3, CWC22, NGDN, TMA7, HSP90B1, NAT10, PRPF39, RNF113A, NKAP, TRMT11, POM121C, ABT1, MASTL, RASD2, PPP1R7, GEMIN8, TBC1D3F, GEMIN7, SAE1, MCM6, SLC2A1, TINF2, RCC1, POP5,
METTL15, EIF4A1, LTO1, TERF1, DCTN4, ABHD17B, ERCC2, GARS1, BRF1, BCAP31, DDX20, ILF2, NIP7, FCGR1BP, H2BC8, RPS27A, MTREX, NRF1, H2BC15, DCTN5, XPO1, RPL35, H3C13, PAM16, CEP192,
RPS6KB1, POP4, MAD2L1, TXNL4B, HAUS8, GGTLC2, CXCL11, TONSL, KIFBP, DDX39B, VIRMA, ENY2, MOB4, SNRNP35, CDC37, SNF8, NAA20, RPLP0, CHMP4B, KIF14, SCAP, ZNF335, UBE2S, ATP6V1F, GAK,
ARID4B, IFNGR1, GBF1, PRMT1, EXOC3, SENP6, SMC2, RRP12, SDHC, LUC7L3, 9142, MEPCE, ACTG1, DDX42, CDC42, GFPT1, PRPF6, ZNF714, TRRAP, COPE, CNOT4, DPAGT1, MVK, TAF1, SMARCE1,
MRPL34, ZDHHC13, EXOSC3, NSMCE1, ALG14, NCAPD3, NOP16, TAF6, POLE, LIMS3, PFN1, PHC1, HAUS2, IMMT, SEM1, UBE2D3, C6orf62, LTV1, LCE2B, CAND1, DHFR, MED27, WDR75, E2F1, PPP1R2,
EIF2B5, TBCB, ATP5MG, AKR1B15, TUBB, UPF2, FCGR1A, MFAP1, RPF2, XRN2, RPL35A, EIF2B3, SKA3, ACTL6A, TRPM7, BACC1, WDR12, TUBGCP5, TM2D3, RABL2A, HNRNPH1, CCDC102B, CDC25B, SRSF10, UBE2V1,
MGAT4A, SMC3, BORA, ZCCHC9, RMP64, RPAIN, KPNB1, DARS1, ORC1, BANP, PPIL1, RNMT, GINS4, EXOSC7, CHCHD4, POP1, NDC80, PTMA, DNMT1, NOX1, LSG1, EIF2B4, INTS3, ATP6V1E1, RRP9,
CNTNAP3B, ISG20L2, DEFB114, KRT8, SRSF11, CDC6, TAF12, SNAP23, SF3B1, ESS2, KNL1, FNTA, DDX51, LCE1F, RBBP5, KRTAP4-11, TDG, UTP15, NOP14, TXN, INTS10, TIPARP, NCAPH, LCE1A, DIMT1,
NUP205, SUPT6H, VCF2, GEMIN4, SNRNP40, CIAPIN1, LSM11, INTS2, LSM3, CCNH, HMGA1, SKA1, TAS2R19, NISCH, GTF2F2, TVP23C-CDRT4, OIP5, KLHL5, RBBP4, PRR13, DNAJC17, GEMIN5, CACTIN, TIPIN, TMEM258,
MAPK1, YJU2B, MED25, TAF1C, AK6, KRTAP23-1, SPTLC1, RBBP7, SRPRA, CIMAP3, ST3GAL6, TMSB15A, TPT1, DCTN6, CCDC59, MICOS10, WBP11, RPS13, TCEAL7, DKC1, RPL26, PTMS, WAC, H3C15, YES1,
URB2, CENPU, NAA16, CTCF, USP15, FBXW11, ASH2L, MBTPS1, BAP1, RRP7A, SLC7A6OS, RGPD4, KDM2A, RFC2, PLEKHA3, TCEA1, YTHDC1, VRK1, SIGLEC11, VPS37A, KRR1, MRPS5, YWHAZ, PDCD7, EIF5,
CCNE2, NPM1, TBL3, TMEM255A, WDR83, LSM10, MTRF1, MCTS1, BUD13, EFL1, MST1, BUD23, NUP43, EXOSC5, DNAJB6, AAMP, PLK4, STRAP, THAP1, MIX23, AP3S1, RBBP8, WDR82, GTF3C2, IMP4,
ECT2, H2BC5, FERMT1, EIF2S1, GBP5, MAX, BANF1, KRTAP5-1, KAT7, WFDC9, DDX21, RIOK1, WDHD1, PTPN23, TIMCC, BUB1, CASTOR3P, COX20, NDE1, ATXN10, DDX24, GJA1, SLC35A3, H3-4, KRTAP5-8,
HTATSF1, RBM19, ATP5MF, GTF3C4, EPHA3, POLR1A, TOP3A, MED19, PPP1CB, NFS1, ATP6V1C1, ARMC7, ANAPC11, WDR7, OSGEP, BMS1, SNUPN, DCTN2, BCAP29, PDAP1, EGR2, PNO1, TTC19, MPRIP, ANKIB1,
SSB, KLHDC10, HNRNPM, MFN2, YBX1, TGIF2-RAB5IF, PAQR6, SCGB1C1, SHOC2, RAB6A, DDX5, KDSR, CDCA8, TIMM44, EXOSC2, SPOUT1, PREB, ME2, ELOVL4, SNRNP48, LRRC1, COPS6, MDN1, MED18, ZNF273,
ZNF658, RPN2, MCPH1, SKA2, POLR1E, SPAG5, KRTAP12-4, CMC1, CDC40, IFT88, NT5DC1, DPCD, YPEL5, ARPC2, COMMD8, UBA2, HEPN1, BUB1B, FCER1A, NUP54, PGGT1B, PMPCB, GNL3L, PSMG1, TEAD1,
FARSB, TMEM183A, SUPV3L1, MED21, ARSK, ZPR1, PRAMEF7, CLSPN, ZNF429, RBMXL1, SSX2, TAF1A, PWP1, LSM12, HSPA5, ABCB7, PFDN5, GRPEL1, ZNF98, STT3A, NUDC, NUDT4, CORT, DEFB118, TAF1B,
MFN1, S100G, IGF1R, POLA1, TRAF7, NOL9, ACSL4, TM2D1, SEC62, METTL14, NVL, LAS1L, NMD3, FTSJ3, WASF2, TPX2, KRTAP4-7, PPP1R12A, SLC7A1, ETF1, CYFIP1, PDCD5, TUBG2, SPTSSB, FDX2,
FAM204A, SPOP, RPL22, POLR3E, MIS18BP1, XRN1, SPCS2, ZC3HC1, SRP72, H4C14, EXOSC8, SOCS5, RBM42, HNRNPA1, TRIP12, NAA10, LHX5, AP3M2, DDX52, ANAPC4, NSMCE3, PCNP, TAF5L, H2AC18, RFC3,
GTF2IRD2, RAP1B, OTUD4, SRP9, GOLGA6A, TMED7-TICAM2, GTF2H1, DLGAP5, IL18, SPDYE1, DHX36, ID2, GINS2, MIXL1, MCM4, ZMYM2, PISD, BCLAF1, TGS1, PARL, TRA2B, FSAF1, LCE2C, MALL, G3BP2,
EIF4E, MCM3, GGNBP2, PIGH, HSBP1, CCDC152, NFYC, HMGN5, LCE2D, EDF1, HDAC3, ACAP2, AKAP3, SRCAP, H2AZ1, EIF4G2, ALYREF, RBM8A, BMPR1A, SLC39A7, EXOSC4, NUBP1, RAD21, MED7, SUDS3,
ZC3H8, CMPK1, KRTAP4-6, UBAP1, EAF1, LYRM4, RSL24D1, ATR, CAPZB, NOL11, RPE, RPL26L1, MRPS10, ATF2, TMEM14B, GTF2H2, TM2D2, KRTAP5-11, PERP, ILF3, RARS1, BRMS1, NCKAP1, ZNF28, SLC35F5,
CIMIP2A, DDX23, MRPL36, MEIS3, CHAF1B, PMPCA, URB1, MYBL1, CENPL, CNOT1, NIPSNAP2, SMARCA5, GTF2F1, RPL17, RPP40, COPS4, MMGT1, BANK1, MED1, DHX38, PFDN1, UQCR11, NFE2L3, PTRH2, CEND1,
OLA1, LSM6, SUCLA2, COPS8, DDX56, FUBP1, DNM2, ELP4, XAGE3, AMD1, ANAPC15, TLK2, MYBBP1A, RIMKLB, MCM10, ARMC10, RTF1, EIF3G, UTP14A, ZNF286B, H2BC13, PDE3B, MLX, PPP2R5C, OCM,
KANSL1, FAM133B, OTOP1, AURKA, VCX2, HSD17B7, HADHA, BBS5, TBCE, KIF20A, CAPS2, SASS6, MYO1G, KCTD9, RPAP2, EGFR, RIMBP3B, SSX4, OCM2, RTN4IP1, ARPC4, WDR18, UBE2NL, SRPK2, SNAPIN,
GGTLC1, WDR3, HMGN2, ZBTB11, BPIFC, INO80, CHD4, SYVN1, TP53RK, RANGAP1, CIT, TOPBP1, UROD, HNRNPD, ACOT9, RIOK2, TRIM49D1, BDP1, SC5D, NOTCH2NLA, SPRR2G, GTF3C5, PDE4DIP, IGLON5, SMS,
NSUN7, ASPHD2, TIMM9, EXOC2, ZNF225, TICAM2, GNL2, DYNLL1, MED8, PER2, UTP25, ALKBH8, ATP6V0B, OPA1, SYF2, MMAB, AKIRIN1, RPP30, P2RY10
